# vemurafenib DB08881 human GSE63790 sample 2508

Organism: Homo sapiens
Source: Enrichr library Drug Perturbations from GEO
Set type: genes differentially expressed after treatment with a drug or compound
Resource: http://www.ncbi.nlm.nih.gov/geo/

Up-regulated or higher (259):
AUTS2, DMD, YPEL4, ATP2B1-AS1, HERC5, LDB2, IL17D, RSAD2, DAPK2, EBF1, LINC00560, AGPAT4-IT1, ITK, SLC44A5, ZNF300, CCR7, TAPT1-AS1, SMAD1, WFDC21P, PLEKHH2, LOC728730, CHST2, CCN3, FBXW4P1, CYBRD1,
BCL7A, DLG2, FAM111B, HBB, TLE1, LOC100507025, PIM1, CPED1, RAB40B, DAPK1, LOC101928710, SETDB2, TCTN1, CCDC74B, S100A8, ADA2, MAPK10, PLCL1, LOC283588, CCN2, H2BC10, LOC100506019, H2AC16, PCDH7, H4C8,
SOX30, TBX19, KLHL13, ADGRD1, ADAMDEC1, H3C1, H3C12, H2BC7, RPPH1, CCDC191, SV2C, PELI2, TLR7, LRRN3, FAM30A, H2AC17, LOC145474, SDHAP3, H2BC4, AMY1A, CHST6, H2BC3, XIST, GPC4, ID2B,
LOC100505564, BDKRB2, CXCL8, MYBPC1, MYB, SCML4, EID3, DGKG, NR5A2, KLHL41, GIMAP7, CHKB-CPT1B, H1-2, RBPMS2, SYT17, IFIT1, CADM2, RUBCNL, VNN2, H2BC8, TMEM255A, COL9A3, PRICKLE1, KLF3-AS1, LOC100510224,
H1-4, TPD52, HRH1, ANKRD36, FICD, TARP, LRRC37A2, JAM2, KANSL1-AS1, H4C15, CHST15, DEPP1, RPS16P5, IGHG1, NR3C2, H2AC8, DNAAF11, H2AC7, COL24A1, H2AC6, PPP1R14A, SERPINI1, BACH2, MGC12488, LOC285835,
CLLU1, CCL2, PPBP, FAM171B, PLGLA, SLC15A2, APOLD1, HSH2D, GIMAP6, THEMIS2, SNX30, SLC39A12, ABCA7, PAG1, TRIM73, ABLIM1, NKAIN4, H3C11, CD24, TMEM178A, TNFSF10, ZDHHC14, GFOD1, H4C2, MIR663AHG,
TNFSF4, ELL3, PLA2G7, NEB, PRKCB, P2RY1, MLLT3, FAM13C, IL40, OAS1, LOC729680, IGHG2, CLDN23, LOC643733, H2AC19, H2AC13, CLASRP, CCL5, CALHM6, RASGRP1, HLA-DPB2, CAPN14, GPR160, SLC16A9, SLC6A16,
MFAP5, IFI44L, CEP126, IGKV1OR2-108, CDHR3, LOC100129447, H2BC5, MAP2K6, OXTR, FMO1, STEAP2, DKFZP761C1711, CDKL1, LRP1B, GIMAP4, KANSL1, TSPYL5, TDRD12, CERNA1, CEP19, DUSP26, WWTR1, MIR30C2, COBLL1, CRYBG1,
THEMIS, LOC100128288, CNR1, APELA, FAM85A, GUCY2C, LOC440864, ADAM28, BTN3A3, HOXC6, KLRF1, RUNDC3B, PAXIP1-DT, LOC644656, FGL2, CCDC146, EOMES, CHL1, SNX10, H3C7, GGTA1P, CD200, LOC100287896, PELI1, H2BC6,
H4C4, NOD2, LOC100507273, MS4A14, DPEP2, CDH1, TBXT, RUNX1-IT1, JAZF1-AS1, IL7R, ANKRD36B, COBL, ZNF610, FCRL2, IGKC, H4C6, SCARNA2, ZNF883, WSCD2, HBA1, IFIT2, TRAT1, EVC2, LOC100506979, IGHV1-69,
LOC285812, MYF5, SHISA2, FAM226B, PLSCR4, GPM6A, UGT2B17, RHPN2, H3C10

Down-regulated or lower (341):
SASH3, ANLN, CDK1, MYLK, GAS2L3, BYSL, NQO1, LCP1, TIMP1, CAPG, SIGLEC10, CMTM1, FCRL4, FRMD6, ACTBP9, KLF4, TLR10, CKLF, NCF4, DLGAP5, DUSP5, PTPRCAP, ADORA2B, HMOX1, PPP1R14C,
TNF, VASP, CCR5, SLCO4A1, PPIL1, IMPACT, TIPIN, MTHFD1, RBM24, PRDX4, NADK2, TMEM200A, PSMD14, NME1, SPA17, FHL1, ZYX, HCST, ATP8B4, LILRA1, CENPW, HSP90AB1, ITGAX, LOC100131262, RRS1,
CEP15, APOBEC3C, MIR137HG, CYSLTR1, BHLHE41, LMO2, SLC2A3, MMP7, ACTB, ZFP69B, BOLA3, LINC01010, SIGLEC5, LOC100510485, TLR1, TGFB1I1, CCND1, NDST3, S100A11, AHRR, LOC100509703, PFN1, KLF10, CD1D, CCR1,
UPP1, DNPH1, CD1C, TPK1, PKM, PAX8-AS1, LST1, TM6SF1, CD69, MRPS28, SHCBP1, ASB2, CORO1A, LOC285957, EPCAM, ELOVL6, PCLAF, PASK, PXDN, RRM2, ANP32E, PDGFA, MAML2, PLP2, OLFM3,
GAPT, PAK1IP1, MACC1, BIN2, FAS, MTHFD2, CREB5, PSTPIP2, IPO4, HTR2B, LCP2, ETHE1, FKBP1A, TUBB, POGLUT3, LOC100505501, UHRF1, IL1B, GHR, GARS1, ITGB2, STARD4, MRPL1, TRIM58, EMB,
SDC2, EPS8, CCND2, SLFN12, SLC8A3, PSAT1, PUS7, CEP70, MARCKSL1, TRDV3, TMEM126A, ARHGEF37, NKG7, IFI30, PIGR, MAMLD1, FZD8, TSPAN13, ARL4C, TUBG1, APOBEC3B, APCDD1, CD300LF, TRPV2, GPRIN3,
SCFD2, DIRAS3, TOP2A, CYP1B1, PMAIP1, ARMC2, EPDR1, PTTG1, PPARG, TP53I3, GSDME, PLGRKT, TXN, CDH13, IL2RA, DECR1, RHOF, CALR, SLC12A8, TUBA1A, KCNK12, ELOVL7, PBK, DDIT4, LRRC25,
PNP, PSMG1, RANBP3L, NLRP3, MAP7, FCRLB, SLC2A14, SYT1, BCAT1, CCNB1, MLLT11, ANGPT2, TIMP4, MEDAG, CXCL16, HLA-DRB5, SLC37A2, EPHX4, RRP15, PLAAT3, KCNN4, BCAR3, SPRY2, ACTG1, MRPL15,
ERICH3, SRFBP1, DHRS3, PFAS, DBN1, ALOX5AP, SQLE, MILR1, CCDC50, BAALC, DUSP6, FNBP1L, FAM114A1, SORD, SHMT2, IZUMO4, TSPAN6, PERP, GAPDH, PSMA8, CD83, LOC283278, PTPRG, LAIR2, MARCKS,
MAFF, SNRPD1, ITGB2-AS1, SLC7A5, NPM3, ADGRE2, CRNDE, PLEKHA5, ANGPTL6, EMP1, EGR3, CMTM3, CAVIN1, CTTNBP2NL, RGS16, PIGW, NUDCD1, FILIP1L, KCTD12, ERRFI1, ORMDL2, DUSP4, SCN1B, F3, CLIC1,
METTL1, GNA15, CDK5R1, ICAM3, GLT1D1, EGR2, BEX5, POTEKP, SERPINE2, TTC7B, CIB2, LGALS1, VAV3, GTSF1, RBM3, CHAC2, CEACAM8, SPRED1, MELTF, RCN1, TUBA1B, RNASE6, IARS1, ASTN2, MIR646HG,
NES, E2F7, OGFRL1, TUBA1C, ACY3, POLR1F, ABRACL, UTP20, DHRS9, NCR3, EGR1, BMP2, RASD1, ALKAL2, KIR3DX1, DUSP7, FGF2, DOCK4, DSP, ETV5, LOC285628, SLC7A1, PLEKHA7, ACP5, ANXA6,
SNX7, PCK2, ALG8, ABHD14A, LRP8, ARHGAP20, CA2, FUOM, HES1, NLGN4X, BIN1, ZWINT, SGK1, PHLDA1, RAC2, SLC35F2, LOC100507039, MIR4435-2HG, GPR82, AIF1, MYOM2, B3GALNT1, RGS19, CD19, PIK3CG,
TYMS, ENC1, PLAUR, ARG2, TNFSF11, FAM131B, SPRY1, EML1, DTHD1, SUSD1, FOSB, PDLIM1, C12orf75, WASF3, LSR, WARS1

Study: GSE63790
